Set: Trifluridine_NCI-H23
Species: Homo sapiens
Database: Harmonizome dataset Tahoe Therapeutics Tahoe 100M Perturbation Atlas
Description: Trifluridine perturbation in NCI-H23 cell line (Tahoe Therapeutics)
Set type: drug perturbation
Association: gene-drug perturbation associations by differential expression of gene following drug perturbation
Measurement: gene expression by RNA-seq

Increased expression (100):
- HSP90AB1 (heat shock protein 90 alpha family class B member 1)
- HSP90AA1 (heat shock protein 90 alpha family class A member 1)
- TPI1 (triosephosphate isomerase 1)
- YBX3 (Y-box binding protein 3)
- RPS3 (ribosomal protein S3)
- MT2A (metallothionein 2A)
- TUBA1B (tubulin alpha 1b)
- VIM (vimentin)
- IFI6 (interferon alpha inducible protein 6)
- CALM1 (calmodulin 1)
- PA2G4 (proliferation-associated 2G4)
- PTMA (prothymosin alpha)
- LDHA (lactate dehydrogenase A)
- SYNE2 (spectrin repeat containing nuclear envelope protein 2)
- PSMA7 (proteasome 20S subunit alpha 7)
- SERBP1 (SERPINE1 mRNA binding protein 1)
- TPM3 (tropomyosin 3)
- NAP1L1 (nucleosome assembly protein 1 like 1)
- CAVIN1 (caveolae associated protein 1)
- TOP2A (DNA topoisomerase II alpha)
- TMSB10 (thymosin beta 10)
- EIF5B (eukaryotic translation initiation factor 5B)
- YWHAB (tyrosine 3-monooxygenase/tryptophan 5-monooxygenase activation protein beta)
- DNAJA1 (DnaJ heat shock protein family (Hsp40) member A1)
- TPT1 (tumor protein, translationally-controlled 1)
- HNRNPH1 (heterogeneous nuclear ribonucleoprotein H1)
- RPS7 (ribosomal protein S7)
- BZW1 (basic leucine zipper and W2 domains 1)
- CSDE1 (cold shock domain containing E1)
- EIF2AK2 (eukaryotic translation initiation factor 2 alpha kinase 2)
- ENO1 (enolase 1)
- KCNQ5 (potassium voltage-gated channel subfamily Q member 5)
- SET (SET nuclear proto-oncogene)
- PRDX1 (peroxiredoxin 1)
- KRT18 (keratin 18)
- TUBB4B (tubulin beta 4B class IVb)
- STAT1 (signal transducer and activator of transcription 1)
- STC1 (stanniocalcin 1)
- S100A11 (S100 calcium binding protein A11)
- KLF6 (KLF transcription factor 6)
- MYL12B (myosin light chain 12B)
- EIF2S2 (eukaryotic translation initiation factor 2 subunit beta)
- DNAJC5 (DnaJ heat shock protein family (Hsp40) member C5)
- RPS12 (ribosomal protein S12)
- TFPI2 (tissue factor pathway inhibitor 2)
- RPL9 (ribosomal protein L9)
- RPS2 (ribosomal protein S2)
- KPNB1 (karyopherin subunit beta 1)
- B2M (beta-2-microglobulin)
- CLSPN (claspin)
- CIP2A (cellular inhibitor of PP2A)
- KIF1A (kinesin family member 1A)
- ID3 (inhibitor of DNA binding 3)
- POMP (proteasome maturation protein)
- H3-3B (H3.3 histone B)
- BNIP3L (BCL2 interacting protein 3 like)
- ADRM1 (ADRM1 26S proteasome ubiquitin receptor)
- VDAC1 (voltage dependent anion channel 1)
- IER3 (immediate early response 3)
- DNAJC10 (DnaJ heat shock protein family (Hsp40) member C10)
- WWOX (WW domain containing oxidoreductase)
- NR4A3 (nuclear receptor subfamily 4 group A member 3)
- ANP32B (acidic nuclear phosphoprotein 32 family member B)
- RACK1 (receptor for activated C kinase 1)
- TUBA1C (tubulin alpha 1c)
- TNFAIP3 (TNF alpha induced protein 3)
- OLR1 (oxidized low density lipoprotein receptor 1)
- CCL20 (C-C motif chemokine ligand 20)
- CHD4 (chromodomain helicase DNA binding protein 4)
- GSTP1 (glutathione S-transferase pi 1)
- DHRS7 (dehydrogenase/reductase 7)
- SMC4 (structural maintenance of chromosomes 4)
- HELZ2 (helicase with zinc finger 2)
- MBNL1 (muscleblind like splicing regulator 1)
- SNRPB (small nuclear ribonucleoprotein polypeptides B and B1)
- RRM2 (ribonucleotide reductase regulatory subunit M2)
- ZC3HAV1 (zinc finger CCCH-type containing, antiviral 1)
- SRP14 (signal recognition particle 14)
- CALM2 (calmodulin 2)
- PTPN1 (protein tyrosine phosphatase non-receptor type 1)
- GPX4 (glutathione peroxidase 4)
- RPL26 (ribosomal protein L26)
- PARP14 (poly(ADP-ribose) polymerase family member 14)
- GLIS3 (GLIS family zinc finger 3)
- UBASH3B (ubiquitin associated and SH3 domain containing B)
- IGF2BP3 (insulin like growth factor 2 mRNA binding protein 3)
- RIMS2 (regulating synaptic membrane exocytosis 2)
- TPM4 (tropomyosin 4)
- CTPS1 (CTP synthase 1)
- EBNA1BP2 (EBNA1 binding protein 2)
- DCBLD2 (discoidin, CUB and LCCL domain containing 2)
- CENPE (centromere protein E)
- TOP1 (DNA topoisomerase I)
- CIAO1 (cytosolic iron-sulfur assembly component 1)
- HMGB2 (high mobility group box 2)
- ARPC1B (actin related protein 2/3 complex subunit 1B)
- BIRC3 (baculoviral IAP repeat containing 3)
- TM4SF1 (transmembrane 4 L six family member 1)
- DNAJC1 (DnaJ heat shock protein family (Hsp40) member C1)
- UBB (ubiquitin B)

Decreased expression (100):
GAPDH, PABPC1, ZCCHC7, HSP90B1, MCL1, HERC4, ASH1L, FBXO11, RPL35A, HSPA5, RAD51B, COPA, RBM39, TPM2, POLR2A, ZBTB20, USP34, RICTOR, RSF1, MKLN1, PTK2, ERO1A, EEF2, UBE2H, ZNF638,
BIRC6, SLC2A3, SHANK2, IMMP2L, THSD4, EEF1A1, ZFAND3, SBF2, UBC, ITGB1, SETD5, TAS2R14, OSMR, PCBP2, FMNL2, TANC2, SMURF2, GOLGA4, SCD, NABP1, CAMKMT, WASF2, AHNAK, MED13, NUFIP2,
PAN3, RERE, TRIO, CANX, GSK3B, KCNMA1, NFAT5, RPS19, RBPJ, KPNA4, EGR1, CTNNA1, CCNL1, LRPPRC, CAMTA1, BBX, STAT3, MARCHF7, MON2, RPL8, KMT2A, RPS6, PPP6R3, COG5, SLC38A2,
NF1, ATRX, DENND5B, BCAS3, GATAD2B, SENP6, N4BP2L2, CTTN, ATXN2, ATXN1, OGA, ATF6, SND1, GBE1, UBR5, RPL23, ATP5F1B, WNK1, RAB10, MED13L, HNRNPC, BAZ2A, RAB1A, PDIA6, WWTR1
